Gene list: cefalexin-2628
Species: Homo sapiens
Database: Harmonizome dataset CMAP Signatures of Differentially Expressed Genes for Small Molecules
Set type: small molecule perturbation
Association: gene-small molecule associations by differential expression of gene following small molecule perturbation
Measurement: gene expression by microarray

Increased expression (100):
- ABCC3 (ATP binding cassette subfamily C member 3)
- ALCAM (activated leukocyte cell adhesion molecule)
- AMACR (alpha-methylacyl-CoA racemase)
- ARHGAP35 (Rho GTPase activating protein 35)
- ARR3 (arrestin 3)
- ATF6B (activating transcription factor 6 beta)
- ATP6AP2 (ATPase H+ transporting accessory protein 2)
- ATXN2L (ataxin 2 like)
- BCL11B (BCL11 transcription factor B)
- BET1L (Bet1 golgi vesicular membrane trafficking protein like)
- BMP1 (bone morphogenetic protein 1)
- C10orf95 (chromosome 10 open reading frame 95)
- C22orf31 (chromosome 22 open reading frame 31)
- C2orf68 (chromosome 2 open reading frame 68)
- C3 (complement C3)
- CACNB1 (calcium voltage-gated channel auxiliary subunit beta 1)
- CCDC71 (coiled-coil domain containing 71)
- CCKBR (cholecystokinin B receptor)
- CCZ1 (CCZ1 vacuolar protein trafficking and biogenesis associated)
- CD58 (CD58 molecule)
- CEACAM5 (CEA cell adhesion molecule 5)
- COL19A1 (collagen type XIX alpha 1 chain)
- CYTH1 (cytohesin 1)
- DDR1-DT (DDR1 divergent transcript)
- DENND2B (DENN domain containing 2B)
- DOK1 (docking protein 1)
- ERCC6 (ERCC excision repair 6, chromatin remodeling factor)
- EXTL3 (exostosin like glycosyltransferase 3)
- EZH1 (enhancer of zeste 1 polycomb repressive complex 2 subunit)
- FKBP1B (FKBP prolyl isomerase 1B)
- FRK (fyn related Src family tyrosine kinase)
- GART (phosphoribosylglycinamide formyltransferase, phosphoribosylglycinamide synthetase, phosphoribosylaminoimidazole synthetase)
- GLRA1 (glycine receptor alpha 1)
- GM2A (ganglioside GM2 activator)
- GYPB (glycophorin B (MNS blood group))
- H3C7 (H3 clustered histone 7)
- H6PD (hexose-6-phosphate dehydrogenase/glucose 1-dehydrogenase)
- HLA-DPA1 (major histocompatibility complex, class II, DP alpha 1)
- HLCS (holocarboxylase synthetase)
- HOXC8 (homeobox C8)
- ICAM1 (intercellular adhesion molecule 1)
- IKZF4 (IKAROS family zinc finger 4)
- IRS2 (insulin receptor substrate 2)
- ISG20L2 (interferon stimulated exonuclease gene 20 like 2)
- ITGB3 (integrin subunit beta 3)
- ITGB4 (integrin subunit beta 4)
- JUN (Jun proto-oncogene, AP-1 transcription factor subunit)
- KCNQ2 (potassium voltage-gated channel subfamily Q member 2)
- KCTD17 (potassium channel tetramerization domain containing 17)
- KIAA0319L (KIAA0319 like)
- KSR1 (kinase suppressor of ras 1)
- MUL1 (mitochondrial E3 ubiquitin protein ligase 1)
- MYF5 (myogenic factor 5)
- MYL10 (myosin light chain 10)
- MYOF (myoferlin)
- NCOA2 (nuclear receptor coactivator 2)
- NDN (necdin, MAGE family member)
- NDUFB8 (NADH:ubiquinone oxidoreductase subunit B8)
- NEURL1 (neuralized E3 ubiquitin protein ligase 1)
- NFATC3 (nuclear factor of activated T cells 3)
- NFATC4 (nuclear factor of activated T cells 4)
- NIN (ninein)
- NR4A2 (nuclear receptor subfamily 4 group A member 2)
- NRXN3 (neurexin 3)
- OAS2 (2'-5'-oligoadenylate synthetase 2)
- OLFML2B (olfactomedin like 2B)
- ORAI2 (ORAI calcium release-activated calcium modulator 2)
- PCM1 (pericentriolar material 1)
- PCSK6 (proprotein convertase subtilisin/kexin type 6)
- PDAP1 (PDGFA associated protein 1)
- PIK3CD (phosphatidylinositol-4,5-bisphosphate 3-kinase catalytic subunit delta)
- PLP1 (proteolipid protein 1)
- PTPN21 (protein tyrosine phosphatase non-receptor type 21)
- RASL11B (RAS like family 11 member B)
- RBMS2 (RNA binding motif single stranded interacting protein 2)
- RPS28 (ribosomal protein S28)
- SAP30 (Sin3A associated protein 30)
- SEC24D (SEC24 homolog D, COPII component)
- SEMA4G (semaphorin 4G)
- SLC6A6 (solute carrier family 6 member 6)
- SMAD3 (SMAD family member 3)
- SP1 (Sp1 transcription factor)
- SPTAN1 (spectrin alpha, non-erythrocytic 1)
- STAT2 (signal transducer and activator of transcription 2)
- STX2 (syntaxin 2)
- SUGP1 (SURP and G-patch domain containing 1)
- SULT4A1 (sulfotransferase family 4A member 1)
- SYNGR1 (synaptogyrin 1)
- TAF13 (TATA-box binding protein associated factor 13)
- THBD (thrombomodulin)
- TLK1 (tousled like kinase 1)
- TMPRSS15 (transmembrane serine protease 15)
- UPK3B (uroplakin 3B)
- USP34 (ubiquitin specific peptidase 34)
- VAV2 (vav guanine nucleotide exchange factor 2)
- WSCD1 (WSC domain sialate O sulfotransferase 1)
- ZNF154 (zinc finger protein 154)
- ZNF3 (zinc finger protein 3)
- ZNF639 (zinc finger protein 639)
- ZNF696 (zinc finger protein 696)

Decreased expression (98):
- ANKRD10 (ankyrin repeat domain 10)
- PARPBP (PARP1 binding protein)
- ERN2 (endoplasmic reticulum to nucleus signaling 2)
- METTL16 (methyltransferase 16, RNA N6-adenosine)
- ASH1L (ASH1 like histone lysine methyltransferase)
- LIN7A (lin-7 cell polarity scaffold A)
- CTDP1 (CTD phosphatase 1)
- JMJD4 (jumonji domain containing 4)
- CYP20A1 (cytochrome P450 family 20 subfamily A member 1)
- TRAPPC2 (trafficking protein particle complex subunit 2)
- SNAI2 (snail family transcriptional repressor 2)
- WDR13 (WD repeat domain 13)
- F3 (coagulation factor III, tissue factor)
- TAF15 (TATA-box binding protein associated factor 15)
- WDR4 (WDR4 tRNA N7-guanosine methyltransferase non-catalytic subunit)
- TAGLN (transgelin)
- DUSP13B (dual specificity phosphatase 13B)
- RIGI (RNA sensor RIG-I)
- RNF146 (ring finger protein 146)
- C5AR2 (complement C5a receptor 2)
- EFNA3 (ephrin A3)
- TRAF6 (TNF receptor associated factor 6)
- CLCN2 (chloride voltage-gated channel 2)
- ANKFY1 (ankyrin repeat and FYVE domain containing 1)
- ENTREP1 (endosomal transmembrane epsin interactor 1)
- KCNN4 (potassium calcium-activated channel subfamily N member 4)
- ZNF254 (zinc finger protein 254)
- NPFFR1 (neuropeptide FF receptor 1)
- BTF3P12 (basic transcription factor 3 pseudogene 12)
- CPPED1 (calcineurin like phosphoesterase domain containing 1)
- RFTN1 (raftlin, lipid raft linker 1)
- CGREF1 (cell growth regulator with EF-hand domain 1)
- GRPR (gastrin releasing peptide receptor)
- SCYL2 (SCY1 like pseudokinase 2)
- MAP3K2 (mitogen-activated protein kinase kinase kinase 2)
- ZNF446 (zinc finger protein 446)
- CHMP7 (charged multivesicular body protein 7)
- ZNF573 (zinc finger protein 573)
- ZDHHC14 (zDHHC palmitoyltransferase 14)
- EHMT1 (euchromatic histone lysine methyltransferase 1)
- CDK3 (cyclin dependent kinase 3)
- DAGLA (diacylglycerol lipase alpha)
- SPINK4 (serine peptidase inhibitor Kazal type 4)
- TGIF1 (TGFB induced factor homeobox 1)
- CCP110 (centriolar coiled-coil protein 110)
- CFAP44 (cilia and flagella associated protein 44)
- PHC1 (polyhomeotic homolog 1)
- DDIT3 (DNA damage inducible transcript 3)
- IDI2-AS1 (IDI2 antisense RNA 1)
- MED9 (mediator complex subunit 9)
- FKBP10 (FKBP prolyl isomerase 10)
- BIRC7 (baculoviral IAP repeat containing 7)
- SOWAHC (sosondowah ankyrin repeat domain family member C)
- EXOC5 (exocyst complex component 5)
- GLS2 (glutaminase 2)
- EFL1 (elongation factor like GTPase 1)
- FER (FER tyrosine kinase)
- MFSD11 (major facilitator superfamily domain containing 11)
- ACSF2 (acyl-CoA synthetase family member 2)
- SIRT6 (sirtuin 6)
- CHST11 (carbohydrate sulfotransferase 11)
- DIP2A (DIP2 acetate--CoA ligase A)
- CLSPN (claspin)
- SPINK5 (serine peptidase inhibitor Kazal type 5)
- MICAL1 (microtubule associated monooxygenase, calponin and LIM domain containing 1)
- NPM3 (nucleophosmin/nucleoplasmin 3)
- DGCR11 (DiGeorge syndrome critical region gene 11)
- METTL2B (methyltransferase 2B, tRNA N3-cytidine)
- KMT5A (lysine methyltransferase 5A)
- ATP7A (ATPase copper transporting alpha)
- LIG4 (DNA ligase 4)
- MC1R (melanocortin 1 receptor)
- ADAM15 (ADAM metallopeptidase domain 15)
- TDRD1 (tudor domain containing 1)
- GAMT (guanidinoacetate N-methyltransferase)
- EPB41L5 (erythrocyte membrane protein band 4.1 like 5)
- S100A4 (S100 calcium binding protein A4)
- SCD5 (stearoyl-CoA desaturase 5)
- OR7E156P (olfactory receptor family 7 subfamily E member 156 pseudogene)
- BCAS1 (brain enriched myelin associated protein 1)
- SLC35C1 (solute carrier family 35 member C1)
- SMG1 (SMG1 nonsense mediated mRNA decay associated PI3K related kinase)
- LY6G6C (lymphocyte antigen 6 family member G6C)
- BRIP1 (BRCA1 interacting DNA helicase 1)
- EIF5A2 (eukaryotic translation initiation factor 5A2)
- YIF1B (Yip1 interacting factor homolog B, membrane trafficking protein)
- EXTL2 (exostosin like glycosyltransferase 2)
- ST3GAL5 (ST3 beta-galactoside alpha-2,3-sialyltransferase 5)
- GNA13 (G protein subunit alpha 13)
- TRAF2 (TNF receptor associated factor 2)
- LZTFL1 (leucine zipper transcription factor like 1)
- BMP4 (bone morphogenetic protein 4)
- SLC9A1 (solute carrier family 9 member A1)
- LRP5L (LDL receptor related protein 5 like (pseudogene))
- USP36 (ubiquitin specific peptidase 36)
- CYP17A1 (cytochrome P450 family 17 subfamily A member 1)
- KREMEN2 (kringle containing transmembrane protein 2)
- C21orf91 (chromosome 21 open reading frame 91)
